Organism: Homo sapiens
Source: Enrichr library Disease Perturbations from GEO
Set type: genes differentially expressed in disease samples or models against controls
Resource: http://www.ncbi.nlm.nih.gov/geo/

Up-regulated or higher (318):
ARF4, CEBPB, C3, CXADR, RHOU, HPR, COXFA4L3, MIR1244-3, SLC25A6, LINC00621, LCN2, CCNA1, SERPINA1, ST6GALNAC1, IGHG2, COL4A1, NUCLEOLIN, TUBB4B, HTRA1, SLC26A2, DMBT1, RAN, NLRC5, VAMP8, F11R,
SPCS2P4, ISG15, IGKC, CXCL8, SEC61B, GLB1, FTL, HNRNPK, FTH1, MLEC, BTN3A2, SMS, AKR1C2, SLC12A2, SLC40A1, HLA-G, GTF3C6, TSPAN13, SNRPG, ADD3, ALDH3A2, TPPP3, PLS1, ABRACL, HSPA5,
KPNA2, CYSTM1, SERPINA5, TFRC, IDO1, CDK2AP1, HLA-B, LAPTM4B, CFL1, RAB1A, OCIAD2, RPL22L1, MANF, ANXA5, NAPSB, MT-ND3, SDCBP, HLA-E, MTPN, DYNLL1, HLA-A, BLCAP, MT-CO2, LTBP1, SLC25A5,
MTLN, TACSTD2, PABPC3, APP, HOXB2, MLPH, HLA-DRB5, ALDOA, GAPDH, EYA2, HNRNPA3, PARK7, STAT1, IGK, H2AZ1, C4BPA, PODXL, MEIS2, PABPC1, PGAM1, YBX1, SLC34A2, YWHAB, CKAP4, GAD1,
MARCKSL1, PSMB9, EPCAM, ERMP1, PSMB5, ECHS1, ARL6IP1, ADAR, NDUFA1, DKK4, B2M, TALDO1, SLC47A1, IRX3, ARPC3, HLA-DMA, UCP2, HES6, P4HB, TMSB10, RGS1, MAGED1, HMGCR, PSMA4, TUBA1C,
THSD4, ARF3, SAMHD1, GNG5, TMEM50A, NDUFS5, ALDH18A1, CD63, CST4, MCCC2, ARPC2, NPC2, DAD1, HSP90AA1, FAT1, TST, SEC11A, BCAP31, CIMAP3, LGALS3BP, HP, RNF183, RCC2, IFI6, DNAJC10,
ACTR3, ADM, SOX4, LRP4, PPIC, BST2, LRP11, DCAF6, HEXB, TUBA1B, IFITM1, CALM1, HSD17B10, MT-ND4, SCGB2A2, PDIA3, HEY1, NACA4P, ATP1B1, MEST, CTSH, HSP90B1, IFITM3, HLA-C, SPINT2,
VOPP1, PAPSS1, HLA-F, DDIT4, MT-ATP6, ATP1B3, HLA-DPA1, FANK1, HLA-DRA, TFF3, CYAT1, PLK2, SPCS1, SPP1, LDHA, OVGP1, GNB1, PRDX1, DSP, CD24, NCOA4, PDIA4, VPS37C, HIF1A, LDHB,
IFI30, ALDH9A1, LTF, BEX5, PRR9, MX1, SEPHS2, TXNDC5, GLUL, ARL6IP5, HSPA8, WFDC2, ERVMER34-1, UPK1B, ERH, DYNLT1, CYFIP1, AKR1C1, IFI27, GPX1, SLC25A3, ATP5F1C, SPPL2A, PPIA, CAPN13,
ASRGL1, VAV3, SCGB2A1, DEFA5, IFITM2, OSTC, STAU1, MT-ND2, RPS26, AKR1C3, CRELD2, SLPI, ENO1, DTX3L, SSR4, TAX1BP3, MUCL1, RPN2, CFAP263, CCT7, FHL2, NFXL1, PIGR, ATP5PB, CCT3,
MT-CO1, YWHAZ, TUBA1A, SERPINA3, MGST2, ARMC3, HSPB1, H2AC6, ATP5MJ, PPIB, LAMP1, PSMA6, CXCL9, PSAP, TMBIM6, ANXA2, TM9SF2, XAF1, HNRNPAB, NEAT1, SCO2, LASP1, MMADHC, LRIG1, NQO1,
GARS1, SLC35E3, PIK3R1, JPT2, PRAME, ANXA2P2, SRP9, PDLIM1, UFC1, SHISA5, NARS1, TUBB, LAP3, CXCL14, NDUFS6, GGCT, FTH1P5, H2BC12, ODC1, CAPSL, SSR2, SEL1L3, ANXA1, PDIA6, ECI2,
IRF2BPL, CDH1, ISOC1, DKK1, ATP5F1B, DHRS2, ATP5F1A, SFN, HLA-DRB1, MYO5C, SERINC5, CTHRC1, CXCL10, CTSB, CETN2, RBBP7, FAM110C, ALDH2

Down-regulated or lower (282):
ACAD11, ACTA2, ALDH1A2, AMOTL2, AMT, ANAPC4, ANP32B, ANXA3, ARGLU1, ARMCX1, ARMCX6, ATF3, BEX1, BEX2, BEX3, BMI1, BTAF1, BTBD6, C12orf57, C19orf33, C2CD5, CAMLG, CCN1, CCN2, CCNL2,
CD81, CDIPT, CIRBP, CLK1, CLU, CNTN3, COL1A2, COL27A1, COL3A1, COL6A3, CSRP1, D2HGDH, DCN, DDX17, DDX39B, DDX47, DLG5, DLX6-AS1, DMTF1, DUSP1, DUSP2, DUT, EEF1A1, EEF1B2, EGR1,
EIF3E, EIF3L, ENOSF1, ENPP2, EPB41L4A-AS1, ERRFI1, EXOSC8, F3, FAM156B, FAM169A, FAM8A1, FANCL, FAU, FGFR3, FMOD, FOS, FOSB, FYB2, GABRP, GAS5, GAS6, GASK1B, GJA1, GLO1, GLTP,
GOLGA8A, GOLGA8H, GPRASP2, GPX3, GTF2IP1, H3-3B, HERPUD1, HMGN2, HMGN3, HNRNPA1, HNRNPH1, ID2, ID2B, ID3, ID4, IER2, IFT20, IL1R1, IRS1, ITM2B, JUN, JUND, KAT2A, KCTD12, KHDC4,
KLHDC2, LIMS3, LIMS3-LOC440895, LOC100505650, LOC100505776, LUC7L3, LUM, MAFF, MALAT1, MAP3K1, MAT2A, METTL3, MICA, MICU3, MIR23AHG, MMP26, MMP7, MORF4L1, MORF4L2, MSX1, MTCH1, MYADM, NACA, NAP1L1, NBPF11,
NBPF14, NBPF15, NDNF, NOP53, NOP58, NOTCH2NLA, NR4A2, NREP, NSA2, NSUN5P2, NTN4, OFD1, OGT, OSR2, PABPC4L, PAM, PAMR1, PAN3, PCDH18, PDGFRA, PEG3, PFDN5, PGGHG, PGRMC1, PI4KAP1,
PILRB, PKD1P1, PKDCC, PLAGL1, PLSCR4, PNISR, PRNP, RASD1, RBM24, RBM39, RESF1, REV3L, RGL1, RHEX, RPL10A, RPL11, RPL12, RPL13, RPL13A, RPL13AP6, RPL14, RPL15, RPL17, RPL19, RPL21,
RPL22, RPL23A, RPL24, RPL27, RPL27A, RPL29, RPL3, RPL30, RPL31, RPL32, RPL34, RPL35, RPL35A, RPL37A, RPL38, RPL39, RPL4, RPL41, RPL5, RPL6, RPL7, RPL9, RPLP0, RPLP1, RPS11,
RPS13, RPS14, RPS14P3, RPS15, RPS15A, RPS16, RPS17, RPS18, RPS19, RPS20, RPS21, RPS23, RPS24, RPS25, RPS27, RPS27A, RPS28, RPS29, RPS3A, RPS4X, RPS5, RPS6, RPS7, RPS8, RPS9,
RPSA, RSL24D1, RSRP1, SCGB3A1, SDHAP2, SDR39U1, SEC62, SELENOP, SF3B1, SFRP4, SGK1, SHLD2, SIDT2, SMAD9, SNHG1, SNHG6, SNRPD2, SPARCL1, SPATA20, SPIN4, SPSB3, SRSF11, SRSF2, SRSF5, SRSF6,
SRSF7, ST13, ST3GAL5, TAF1D, TCEAL4, TCERG1, TCIRG1, TFPI2, THUMPD1, TMA7, TMEM200A, TMSB4X, TNFSF10, TOMM7, TPM1, TPT1, TSC22D1, TUSC1, TXNIP, UCA1, UHRF2, VPS51, WASH3P, WDR82, WIF1,
WNT5A, XIST, ZFP36, ZFP36L2, ZNF266, ZNF83, ZRANB2

Gene list: endometrial cancer DOID-1380 human GSE17025 sample 838
Study: GSE17025
